Gene set: MGS993 Murine C2C12 myotube 1h30m diff v 0h diff GSE16992
Species: Mus musculus
Database: Enrichr library SysMyo Muscle Gene Sets
Study: GSE16992
Set type: genes differentially expressed in disease samples or models against controls
Resource: http://sys-myo.rhcloud.com/

Up-regulated or higher (141):
- Habp4 (hyaluronic acid binding protein 4)
- Rmp64 (ribonuclease MRP subunit p64)
- 9430038I01Rik (RIKEN cDNA 9430038I01 gene)
- Bcap29 (B cell receptor associated protein 29)
- Fosl2 (fos-like antigen 2)
- Cacybp (calcyclin binding protein)
- Tmem121b (transmembrane protein 121B)
- A630052C17Rik (RIKEN cDNA A630052C17 gene)
- Myc (Myc proto-oncogene, bHLH transcription factor)
- Ptpn4 (protein tyrosine phosphatase, non-receptor type 4)
- 6720427I07Rik (RIKEN cDNA 6720427I07 gene)
- Ppp1r1c (protein phosphatase 1, regulatory inhibitor subunit 1C)
- Ptger4 (prostaglandin E receptor 4 (subtype EP4))
- Cul4b (cullin 4B)
- Ss18l2 (SS18, nBAF chromatin remodeling complex subunit like 2)
- Sh3bp2 (SH3-domain binding protein 2)
- Marchf7 (membrane associated ring-CH-type finger 7)
- Emc2 (ER membrane protein complex subunit 2)
- Dact1 (dishevelled-binding antagonist of beta-catenin 1)
- Suco (SUN domain containing ossification factor)
- Mir17hg (Mir17 host gene (non-protein coding))
- Ncoa5 (nuclear receptor coactivator 5)
- Nppb (natriuretic peptide type B)
- Slc25a53 (solute carrier family 25, member 53)
- Ankrd1 (ankyrin repeat domain 1)
- Frat2 (frequently rearranged in advanced T cell lymphomas 2)
- Cited2 (Cbp/p300-interacting transactivator, with Glu/Asp-rich carboxy-terminal domain, 2)
- Cdc42ep3 (CDC42 effector protein 3)
- Thumpd1 (THUMP domain containing 1)
- Slc20a1 (solute carrier family 20, member 1)
- Hycc2 (hyccin PI4KA lipid kinase complex subunit 2)
- Gm16121 (predicted gene 16121)
- Eif1 (eukaryotic translation initiation factor 1)
- Phlpp1 (PH domain and leucine rich repeat protein phosphatase 1)
- Cibar1 (CBY1 interacting BAR domain containing 1)
- Nr4a1 (nuclear receptor subfamily 4, group A, member 1)
- Gpr176 (G protein-coupled receptor 176)
- Zfp560 (zinc finger protein 560)
- Dusp16 (dual specificity phosphatase 16)
- Padi6 (peptidyl arginine deiminase, type VI)
- Mafk (Maf bZIP transcription factor K)
- Sacs (sacsin)
- Dlc1 (deleted in liver cancer 1)
- Ereg (epiregulin)
- Tbc1d19 (TBC1 domain family, member 19)
- Edn1 (endothelin 1)
- Thbs1 (thrombospondin 1)
- Dnajb11 (DnaJ heat shock protein family (Hsp40) member B11)
- Lrrc3 (leucine rich repeat containing 3)
- Saa2 (serum amyloid A 2)
- 4930556N13Rik (RIKEN cDNA 4930556N13 gene)
- Sft2d3 (SFT2 domain containing 3)
- Sla2 (Src-like-adaptor 2)
- Zfp770 (zinc finger protein 770)
- Arf2 (ARF GTPase 2)
- Rock1 (Rho-associated coiled-coil containing protein kinase 1)
- Nrl (neural retina leucine zipper gene)
- Zfp69 (zinc finger protein 69)
- Fbxo30 (F-box protein 30)
- Polr1f (RNA polymerase I subunit F)
- Unc45a (unc-45 myosin chaperone A)
- Dnai4 (dynein axonemal intermediate chain 4)
- Rgs16 (regulator of G-protein signaling 16)
- Txnrd3 (thioredoxin reductase 3)
- Zfp868 (zinc finger protein 868)
- Nedd9 (neural precursor cell expressed, developmentally down-regulated gene 9)
- Hbegf (heparin-binding EGF-like growth factor)
- Ankra2 (ankyrin repeat family A member 2)
- Lmcd1 (LIM and cysteine-rich domains 1)
- Sphk1 (sphingosine kinase 1)
- Cenpq (centromere protein Q)
- Arid5a (AT-rich interaction domain 5A)
- Frmd6 (FERM domain containing 6)
- Dusp10 (dual specificity phosphatase 10)
- Gadd45b (growth arrest and DNA-damage-inducible 45 beta)
- Plk2 (polo like kinase 2)
- Fkbp3 (FK506 binding protein 3)
- Prelid3b (PRELI domain containing 3B)
- Kif5b (kinesin family member 5B)
- Vgll3 (vestigial like family member 3)
- Fzd5 (frizzled class receptor 5)
- U2surp (U2 snRNP-associated SURP domain containing)
- Tas1r3 (taste receptor, type 1, member 3)
- Amotl2 (angiomotin-like 2)
- Bmp10 (bone morphogenetic protein 10)
- Camkmt (calmodulin-lysine N-methyltransferase)
- Klf5 (Kruppel-like transcription factor 5)
- Hemk2 (HemK methyltransferase 2, ETF1 glutamine and histone H4 lysine)
- Snhg26 (small nucleolar RNA host gene 26)
- Cldn12 (claudin 12)
- Etf1 (eukaryotic translation termination factor 1)
- Maff (Maf bZIP transcription factor F)
- Otud1 (OTU domain containing 1)
- Slirp (SRA stem-loop interacting RNA binding protein)
- Eloc (elongin C)
- Ccn2 (cellular communication network factor 2)
- Sgms2 (sphingomyelin synthase 2)
- Jph2 (junctophilin 2)
- Itgb8 (integrin beta 8)
- Slc30a4 (solute carrier family 30 (zinc transporter), member 4)
- Tmem161b (transmembrane protein 161B)
- Zfand5 (zinc finger, AN1-type domain 5)
- Myl9 (myosin, light polypeptide 9, regulatory)
- Fat1 (FAT atypical cadherin 1)
- Zfp654 (zinc finger protein 654)
- Stx11 (syntaxin 11)
- Syt3 (synaptotagmin III)
- Prag1 (PEAK1 related kinase activating pseudokinase 1)
- Rnf19b (ring finger protein 19B)
- BC026585
- Yrdc (yrdC domain containing (E.coli))
- Dsel (dermatan sulfate epimerase-like)
- Gmeb2 (glucocorticoid modulatory element binding protein 2)
- Ggt5 (gamma-glutamyltransferase 5)
- Coq10b (coenzyme Q10B)
- Thap1 (THAP domain containing, apoptosis associated protein 1)
- Popdc2 (popeye domain containing 2)
- Serpine1 (serine (or cysteine) peptidase inhibitor, clade E, member 1)
- Srf (serum response factor)
- Prss51 (serine protease 51)
- Syde2 (synapse defective 1, Rho GTPase, homolog 2 (C. elegans))
- Slc5a11 (solute carrier family 5 (sodium/glucose cotransporter), member 11)
- Gfod1 (glucose-fructose oxidoreductase domain containing 1)
- Klf11 (Kruppel-like transcription factor 11)
- Dnajb4 (DnaJ heat shock protein family (Hsp40) member B4)
- DUSP13
- Has2 (hyaluronan synthase 2)
- Kctd9 (potassium channel tetramerisation domain containing 9)
- Lzts3 (leucine zipper, putative tumor suppressor family member 3)
- Tnfaip3 (tumor necrosis factor, alpha-induced protein 3)
- Asic4 (acid-sensing ion channel family member 4)
- Tuft1 (tuftelin 1)
- Ccdc88a (coiled coil domain containing 88A)
- Yipf7 (Yip1 domain family, member 7)
- Spdye4a (speedy/RINGO cell cycle regulator family, member E4A)
- Krtap5-5 (keratin associated protein 5-5)
- Btbd9 (BTB domain containing 9)
- Aif1l (allograft inflammatory factor 1-like)
- Azgp1 (alpha-2-glycoprotein 1, zinc)
- Stil (Scl/Tal1 interrupting locus)
- Noct (nocturnin)
